Gene list: CPC010 PC3 24H-BRD-A18411371-10.0
Species: Homo sapiens
Database: Enrichr library LINCS L1000 Chem Pert
Set type: genes differentially expressed after treatment with a drug or compound
Resource: https://clue.io/

Up-regulated or higher (16):
ACRV1, AKT1, AQP1, ARHGAP19, CDKN2D, CEP97, CLDN7, DCUN1D4, GNAT1, GYS1, HSPH1, HUS1, ITGB2, MELK, SMC1A, UGDH

Down-regulated or lower (31):
ACAD8 ADARB1 AKT3 ALDH3B1 ARHGAP33 AURKA BCAR3 BIN3-IT1 BMP3 CDV3 CEND1 CLEC7A COL4A3 CTDP1 DECR2 DKK3 EID1 FGFR4 GOLT1B HBB HFE IL22RA1 LPCAT4 MPZL1 NR2E3
NTRK2 PHC1 PTPRC SHC1 SNX6 TMEM106C
